# CPC017 HEPG2 6H-sdz 21009-10.0

Organism: Homo sapiens
Source: Enrichr library LINCS L1000 Chem Pert
Set type: genes differentially expressed after treatment with a drug or compound
Resource: https://clue.io/

Up-regulated or higher (66):
- AAK1 (AP2 associated kinase 1)
- ADRA1A (adrenoceptor alpha 1A)
- AGAP2 (ArfGAP with GTPase domain, ankyrin repeat and PH domain 2)
- APMAP (adipocyte plasma membrane associated protein)
- APOBR (apolipoprotein B receptor)
- ARHGAP28 (Rho GTPase activating protein 28)
- ATP2A3 (ATPase sarcoplasmic/endoplasmic reticulum Ca2+ transporting 3)
- ATP2B2 (ATPase plasma membrane Ca2+ transporting 2)
- B4GALT1 (beta-1,4-galactosyltransferase 1)
- BATF (basic leucine zipper ATF-like transcription factor)
- BAX (BCL2 associated X, apoptosis regulator)
- CA12 (carbonic anhydrase 12)
- CACYBP (calcyclin binding protein)
- CBFA2T2 (CBFA2/RUNX1 partner transcriptional co-repressor 2)
- CDC14B (cell division cycle 14B)
- CDH3 (cadherin 3)
- CFAP68 (cilia and flagella associated protein 68)
- CHD5 (chromodomain helicase DNA binding protein 5)
- CHRDL1 (chordin like 1)
- CLPX (caseinolytic mitochondrial matrix peptidase chaperone subunit X)
- CNNM3 (cyclin and CBS domain divalent metal cation transport mediator 3)
- CRK (CRK proto-oncogene, adaptor protein)
- CRYGA (crystallin gamma A)
- CRYGB (crystallin gamma B)
- CRYGC (crystallin gamma C)
- CUL4B (cullin 4B)
- CYP2R1 (cytochrome P450 family 2 subfamily R member 1)
- DBR1 (debranching RNA lariats 1)
- DICER1 (dicer 1, ribonuclease III)
- DKFZP434A062 (uncharacterized LOC26102)
- DLGAP1 (DLG associated protein 1)
- DLGAP4 (DLG associated protein 4)
- DSG2 (desmoglein 2)
- DYRK1B (dual specificity tyrosine phosphorylation regulated kinase 1B)
- FNDC3A (fibronectin type III domain containing 3A)
- FPGS (folylpolyglutamate synthase)
- GMNN (geminin DNA replication inhibitor)
- GNB5 (G protein subunit beta 5)
- GNG5 (G protein subunit gamma 5)
- HADHA (hydroxyacyl-CoA dehydrogenase trifunctional multienzyme complex subunit alpha)
- HLA-DRA (major histocompatibility complex, class II, DR alpha)
- IL16 (interleukin 16)
- LONP2 (lon peptidase 2, peroxisomal)
- MARS1 (methionyl-tRNA synthetase 1)
- NAXD (NAD(P)HX dehydratase)
- NR4A1 (nuclear receptor subfamily 4 group A member 1)
- NRIP3 (nuclear receptor interacting protein 3)
- PIK3C3 (phosphatidylinositol 3-kinase catalytic subunit type 3)
- PWP1 (PWP1 homolog, endonuclein)
- PYGL (glycogen phosphorylase L)
- REX1BD (required for excision 1-B domain containing)
- RPL39L (ribosomal protein L39 like)
- TALDO1 (transaldolase 1)
- TANC2 (tetratricopeptide repeat, ankyrin repeat and coiled-coil containing 2)
- TCTN3 (tectonic family member 3)
- TNPO2 (transportin 2)
- VIPAS39 (VPS33B interacting protein, apical-basolateral polarity regulator, spe-39 homolog)
- WNT7A (Wnt family member 7A)
- WSB2 (WD repeat and SOCS box containing 2)
- ZNF821 (zinc finger protein 821)
- ZNF83 (zinc finger protein 83)
- ZNF862 (zinc finger protein 862)
- ZSCAN5A (zinc finger and SCAN domain containing 5A)
- ZSWIM1 (zinc finger SWIM-type containing 1)
- ZWILCH (zwilch kinetochore protein)
- ZXDC (ZXD family zinc finger C)

Down-regulated or lower (32):
- ABCC6 (ATP binding cassette subfamily C member 6)
- ANKRD12 (ankyrin repeat domain 12)
- ARHGEF17 (Rho guanine nucleotide exchange factor 17)
- ASMT (acetylserotonin O-methyltransferase)
- BFAR (bifunctional apoptosis regulator)
- BHMT (betaine--homocysteine S-methyltransferase)
- CD81 (CD81 molecule)
- CLN3 (CLN3 lysosomal/endosomal transmembrane protein, battenin)
- CPSF7 (cleavage and polyadenylation specific factor 7)
- CUL9 (cullin 9)
- DLEC1 (DLEC1 cilia and flagella associated protein)
- DNAH3 (dynein axonemal heavy chain 3)
- DRD1 (dopamine receptor D1)
- FOXJ3 (forkhead box J3)
- GFAP (glial fibrillary acidic protein)
- IGFBP1 (insulin like growth factor binding protein 1)
- JAK2 (Janus kinase 2)
- KCND3 (potassium voltage-gated channel subfamily D member 3)
- LZTS1 (leucine zipper tumor suppressor 1)
- METTL4 (methyltransferase 4, N6-adenosine)
- MTERF3 (mitochondrial transcription termination factor 3)
- NPR2 (natriuretic peptide receptor 2)
- NPRL3 (NPR3 like, GATOR1 complex subunit)
- NRSN2 (neurensin 2)
- NRTN (neurturin)
- PPIB (peptidylprolyl isomerase B)
- PPP1CA (protein phosphatase 1 catalytic subunit alpha)
- RNMT (RNA guanine-7 methyltransferase)
- RPAP1 (RNA polymerase II associated protein 1)
- SLC27A3 (solute carrier family 27 member 3)
- TBC1D1 (TBC1 domain family member 1)
- ZNF468 (zinc finger protein 468)
